# AB-36-NS83_0.1uM

Organism: Homo sapiens
Source: Harmonizome dataset NIBR DRUG-seq U2OS MoA Box Gene Expression Profiles
Set type: drug perturbation
Association: gene-drug perturbation associations by differential expression of gene following drug perturbation
Measurement: gene expression by RNA-seq

Dose=0.1uM, 3-chloro-N-(3-cyano-4,5,6,7-tetrahydro-1-benzothiophen-2-yl)-5-(thiophen-2-yl)-7-(trifluoromethyl)pyrazolo[1,5-a]pyrimidine-2-carboxamide, Nav1.8 (SNS/PN3) Sodium Channel Blockers targeting SCN10A (Novartis, 1356591)

Decreased expression (2):
- TMCC2 (transmembrane and coiled-coil domain family 2)
- SLC25A29 (solute carrier family 25 member 29)

Link: https://pubchem.ncbi.nlm.nih.gov/compound/1356591
